RBM17 (DataSet_02_138)
Homo sapiens, KnockTF

Method: differential expression after knockdown or knockout of a transcription factor or cofactor; direction is not given

Most changed genes, in the source's order (500):
C7, GALNT17, PCNX2, ARK2C, FUT3, STK32A, CNDP1, CADM3, PLAAT5, ITIH3, FBLN2, MYL11, IRGM, ADCY2, IGFBP2, GLS2, LIPA, DPYSL3, FGF12, LRP2, MYH2, PALLD, UBASH3B, CFAP65, FRY,
EYA2, SH3BP4, COL5A1, TTC39C, RRAGD, SUSD4, KLHDC8A, FNTB, TFAP2B, NTRK3, KIF6, CARMIL3, AKR1B10, CALR3, PAG1, FNDC7, EFCAB5, CPNE4, CRYBB1, DEFB124, HAS1, PROX1, DUSP4, POU5F2, TMEM59L,
ROBO1, CD79B, LYPD5, ATP8B1, GATA3, SIPA1L2, MDH1B, PARVG, ZNF827, EXTL1, SLC1A7, ZNF470, ABCA4, IQCF3, LOC645434, KIF25, DNAI7, CP, KCNN2, FRAS1, FMN1, SECTM1, STRC, ACP5, GUCY1B2,
MT1G, ZNF516, MDFIC, NT5E, STAT4, ALDH1L1, TIAM1, PLXDC1, NLRP3, DISC1, SGCB, GRM2, CNGB3, TMEM31, TMEM105, MOG, ROPN1L, MIA, CDHR2, MRO, HPGDS, GNMT, TMPRSS11B, FGF8, SATB1,
PDZD4, RAB36, RBM46, VSIG8, PKD1L2, LSP1, PLEKHA6, TNS3, DNAH5, SLC9A7, PGM1, NID2, MOGAT3, ARHGEF17, CD207, GRIN3B, PAPPA2, ECHDC2, MYH11, STAMBPL1, FGD5, ARSL, VSNL1, SLC45A2, TMEM184A,
SLC26A9, NR2F1, B3GNT6, DISP1, HES7, LEMD1, CFAP299, SNORA71C, SNORA84, ARAP2, MGLL, COL20A1, IGFBP3, NPHS1, RIC3, ZNF667, LEFTY1, GRIN1, OR8G1, GHRL, DUOX2, BOLL, IL24, CXorf58, SLC23A1,
ANG, CPNE5, PDLIM2, MDGA1, SEMA3G, LAMA3, NRP1, RASL10A, GZMB, FGD1, CCN6, NID1, KLF12, PLXDC2, MCF2L, WDFY4, LOXL1, NHSL1, GNAL, MEP1B, CORIN, FCGR1A, FRMD1, KIF26B, ZNF135,
UNC5C, FOXD4L5, LOC93432, HGD, H2AC20, CEACAM1, LDB3, SGMS2, LAIR1, SCARF2, SYCE1L, HLA-DPA1, PLPP4, NGEF, FRZB, ADCY1, SYN3, SNORA22, LTA, ATXN1, KIAA1217, TSHZ3, SACK1C, FGD2, PRSS23,
ABR, GNG2, NKAPL, HCP5, TNF, TNFRSF6B, ZNF385D, GUSBP3, GZMH, MFAP2, CPO, TMPRSS15, OR2AG1, DMKN, PLA2G2C, SH3D19, FER1L4, DSG1, NCF4, ZNF568, ZFP2, UPK1B, LIF, SULT1C4, PALM2AKAP2,
SAMD9L, DLEC1, TBX21, FA2H, TFEC, GALNTL5, THBS4, PPP4R4, CRISP2, SMO, MTUS1, FBP2, TTLL9, GFPT2, HSPA12B, TMTC1, CHST5, GCM1, SORL1, GPR84, SLC6A3, NUP210L, MALL, ASB15, CHST7,
GABRA2, BMP6, PROM2, PSD3, ADAMTSL3, TMPRSS3, HIPK4, FAM110B, MYO7B, SYNPO2, GARIN2, ODAPH, TRIM72, SLC35D3, FAM43B, MRGPRE, C5orf47, KLHL33, ELAVL3, OCLN, DLL1, C2orf72, PCDHA2, ANKRD36BP2, CCR6,
FCGBP, PDE5A, TEX14, ADCY4, CLEC4A, CCL2, CD4, RASSF8, ZFHX2, XAGE5, CD74, ST8SIA5, SIGLEC9, RNF113B, NIBAN3, FAM9A, RNLS, LY75, FMO4, DNAJA4, CRYBG1, CCDC40, NFASC, CTLA4, NLRC3,
LOC340017, DKFZp434J0226, PLEKHN1, CNFN, TNS4, AMIGO3, CHRM3, LTBP2, CATSPERB, NOXO1, TFAP2E, FREM1, PDGFRB, PLXNC1, ABCC3, TYMP, IGFBP5, RND3, ABCG2, FOXJ1, EDA2R, NPFF, BEST4, CD200R1, EN2,
NCF1C, ADRA1D, SH2D4B, CAMK1D, CLDN23, SCARNA13, MAGEB16, MOV10L1, CABLES1, MIP, RNASE6, TAS2R38, TREM1, LRRC32, SIK1, SAMD5, FAIM2, SGCG, TMEM232, JAG1, PRTG, TLR1, VMO1, ARHGEF37, RTN4RL1,
KRT222, HPR, METTL27, LRRC70, SAMD11, PGBD3, MSH4, PTPRE, SLC41A2, ZSWIM5, CCDC110, KIF4B, MGAM, TRPV6, MEGF11, WDR64, TMEM88, RGS3, YBX2, CHN2, CYP2E1, TNN, SYPL2, SPATA8, LIAT1,
SNCB, SH3RF2, F2RL1, ABCB4, LOC100294362, DDX43, KLF4, TMED6, POLN, SNORA71B, TTC23L, SRGAP3, PNPLA3, CHD5, G0S2, IL10RA, FGR, DPEP1, CREB3L3, EPDR1, DOCK3, RAPGEF4, ESR1, SLC22A17, TLL2,
SEC14L2, CABP7, HNF4A, PHEX, SULT2A1, HPN, HSD11B1, CCN2, COL10A1, GRIA3, BMP2, PLEKHG3, LRRC17, GUCY2D, DCLK1, HRH4, CYP27A1, RASGEF1B, HMCN1, ANK2, LRRTM2, PNLDC1, RETREG1, PPP2R2B, ACTC1,
CFAP157, DENND2D, DNAJC5G, VEGFD, NLRP7, GSDMA, CXXC4, CDK5R2, KLF17, CARNS1, BNC2, ZC3H12D, CPN2, TDRD6, ADIPOQ, BACE2, GPR173, SLITRK6, JAKMIP3, ENTPD8, SULT1C2, FAM3D, LPA, ALPK2, TOX,
RAET1G, TSSK2, ATAD3C, KIR2DS4, TLR9, SLEAR, RTL1, OTOAP1, PCDHGA9, GPR179, DBIL5P, TGFB1I1, NXN, FAM106A, PABPN1L, CCL27, MYO3B, SEMA3E, PLXNB3, ADAM22, ANKRD55, KCTD17, CDKL5, SDC2, PCBP3,
H4C1, MT1X, RBM17, TNNC2, FBXW12, TAS1R1, DNAH10, PRAP1, PCYT1B, C8orf74, MAP4K1, SCUBE2, ALOX12, EBF4, TRPV5, THSD1, PRKD1, NECAB2, TAPBPL, LCN6, CHST3, SGCE, BICDL2, MZB1, CD247
